Decreased resistance to drug in CH12F3, Rucaparib 1.25 µM
Mus musculus, BioGRID ORCS

The authors combined chemical screens using 36 DNA-damaging compounds with targeted CRISPR knockout screens focused on 414 DNA repair genes in the mouse CH12F3 lymphoma cell line.

Cells: CH12F3 (Lymphoma Cell Line)
Setup: Drug Exposure, 12 Days, Rucaparib 1.25 µM
Phenotype: response to chemicals
Library: CRISPRn targeted mouse library (Liu, 2020) (CRISPRn, knockout, Cas9)
Format: Pool, negative selection
Genes scored: 566
Analysis: MaGeCK
Hit criterion: Score.1 (p-Value) < 0.05 AND Score.2 (FDR) < 0.05
Study: Liu X (2020), PMID 32355287

Hits (49):
- Fancg (Fanconi anemia, complementation group G): p-Value 4.96e-06
- Fancm (Fanconi anemia, complementation group M): p-Value 4.96e-06
- Fancb (Fanconi anemia, complementation group B): p-Value 4.96e-06
- Ube2a (ubiquitin-conjugating enzyme E2A): p-Value 4.96e-06
- Ruvbl1 (RuvB-like AAA ATPase 1): p-Value 4.96e-06
- Pole2 (polymerase (DNA directed), epsilon 2 (p59 subunit)): p-Value 4.96e-06
- Rad54l (RAD54 like (S. cerevisiae)): p-Value 4.96e-06
- Swi5 (SWI5 recombination repair homolog (yeast)): p-Value 1.49e-05
- Fancd2 (Fanconi anemia, complementation group D2): p-Value 1.49e-05
- Trrap (transformation/transcription domain-associated protein): p-Value 5.46e-05
- Fancc (Fanconi anemia, complementation group C): p-Value 5.46e-05
- Faap100 (Fanconi anemia core complex associated protein 100): p-Value 6.45e-05
- Polb (polymerase (DNA directed), beta): p-Value 6.45e-05
- Ube2t (ubiquitin-conjugating enzyme E2T): p-Value 7.44e-05
- Msh2 (mutS homolog 2): p-Value 0.000134
- Mcm8 (minichromosome maintenance 8 homologous recombination repair factor): p-Value 0.000253
- Lig1 (ligase I, DNA, ATP-dependent): p-Value 0.000253
- Ddx11 (DEAD/H box helicase 11): p-Value 0.000253
- Chd1l (chromodomain helicase DNA binding protein 1-like): p-Value 0.000273
- Eme1 (essential meiotic structure-specific endonuclease 1): p-Value 0.000342
- Mdc1 (mediator of DNA damage checkpoint 1): p-Value 0.000412
- Esco2 (establishment of sister chromatid cohesion N-acetyltransferase 2): p-Value 0.000432
- Lars1 (leucyl-tRNA synthetase 1): p-Value 0.000521
- Pcna (proliferating cell nuclear antigen): p-Value 0.000541
- Mcm9 (minichromosome maintenance 9 homologous recombination repair factor): p-Value 0.000601
- Usp7 (ubiquitin specific peptidase 7): p-Value 0.00061
- Xrcc2 (X-ray repair complementing 2): p-Value 0.00069
- Rpa1 (replication protein A1): p-Value 0.000779
- Xrcc1 (X-ray repair complementing 1): p-Value 0.000789
- Pold1 (polymerase (DNA directed), delta 1, catalytic subunit): p-Value 0.000829
- Rad21 (RAD21 cohesin complex component): p-Value 0.000928
- Ppp4r2 (protein phosphatase 4, regulatory subunit 2): p-Value 0.00106
- Sfpq (splicing factor proline/glutamine rich (polypyrimidine tract binding protein associated)): p-Value 0.0012
- Brca2 (breast cancer 2, early onset): p-Value 0.0012
- Rnf168 (ring finger protein 168): p-Value 0.00128
- Fanca (Fanconi anemia, complementation group A): p-Value 0.00146
- Foxm1 (forkhead box M1): p-Value 0.00163
- Mus81 (MUS81 structure-specific endonuclease subunit): p-Value 0.00181
- Ung (uracil DNA glycosylase): p-Value 0.00198
- Nsmce3 (NSE3 homolog, SMC5-SMC6 complex component): p-Value 0.002
- Xrcc6 (X-ray repair cross complementing 6): p-Value 0.00207
- Hmgb1 (high mobility group box 1): p-Value 0.00295
- Fanci (Fanconi anemia, complementation group I): p-Value 0.00342
- Nhej1 (non-homologous end joining factor 1): p-Value 0.00357
- Rnaseh2a (ribonuclease H2, large subunit): p-Value 0.00357
- Zswim7 (zinc finger SWIM-type containing 7): p-Value 0.00359
- Rbbp8 (retinoblastoma binding protein 8, endonuclease): p-Value 0.00369
- Apex1 (apurinic/apyrimidinic endonuclease 1): p-Value 0.00381
- Fancl (Fanconi anemia, complementation group L): p-Value 0.00392
